Set: CPC006 JHUEM2 6H-manumycin a-10.0
Species: Homo sapiens
Database: Enrichr library LINCS L1000 Chem Pert
Set type: genes differentially expressed after treatment with a drug or compound
Resource: https://clue.io/

Up-regulated or higher (96):
AGO2 AKAP13 ALDH18A1 ANXA2P1 ANXA2P2 ARHGAP19 ARHGAP22 ARHGAP33 ARHGEF3 ASPH ASRGL1 ATP6V1E1 BAZ2A BRD3OS C2CD2L C5 CCKAR CCKBR CCL25 CD84 CEBPZ CHML CRBN CREBBP CSF3R
DICER1 DMAC2 DPF2 DSN1 ECPAS ELAC2 ETF1 FAM234B FERMT2 GRM4 GTF2H2B H4C6 HLF HNF4G HSP90B1 HSPA13 HSPH1 HUNK HUS1 IL16 ITGB3 ITPR3 KAT7 KCND3 KCNK5
KCNK7 KHDRBS3 LAMB4 LHCGR LHX1 LIMCH1 LOXL2 LRTM1 LSM14A MAP2K2 MARS1 MBNL1 MEIS3P1 MPP3 MSX1 MTCL1 MVB12B NBR1 NCR3 NEUROG3 NOX4 NR0B2 NR4A2 PAGR1 PATJ
PHGDH PKP3 PNLIPRP2 POU3F2 PRY PSMA2 PTK2B PTMA PTPRC RAB27A RBPMS REG1CP SLC27A3 SYNRG TADA3 TBC1D1 VIPAS39 WASHC3 XK ZNF10 ZNF586

Down-regulated or lower (63):
ACO2, ADAM28, ALDOA, ANKRD2, ASB1, ATP5MJ, ATP8A1, BNIP3L, C2, CAPN10, CASKIN2, CCDC177, CCL19, CCL5, CD47, CDKL5, CEP97, CHD8, CIB2, CNTNAP1, COL5A1, COL8A1, CYP2A7, CYP2D6, DACH1,
DAG1, DAXX, DCAF7, DEGS1, DHRS2, DLGAP1, DLX2, DNAJC22, DSCR4, EEF1D, EGFR, EHBP1, EHMT1, ELK1, ELMO1, ESRRA, FAM163A, ICMT, IL13RA1, JUN, LAGE3, LIPA, LRPAP1, MYL9, NR1H2,
OR10J1, PPIG, PSME2, PVRIG, RFX5, SLC75A1, SPAG7, STAT5B, SUGCT, TFDP1, TOP2A, TRIB3, ZNF862
